Organism: Homo sapiens
Source: CM4AI KOLF21J CRISPRi Gene Perturbation Atlas, Harmonizome

Up-regulated genes (224):
ABCG5, ACAN, ACSBG2, ACSS1, ACTB, ADAM20, ADAMTS15, ADAP1, ADTRP, ALLC, ALOX15B, AMDHD1, ANKRD61, APOBEC3G, ARHGEF33, ASCL3, AWAT1, B3GNT4, BAZ1B, BGLAP, BICDL2, BTK, C16orf89, C1orf167, C1orf87,
C1QTNF9B, C3orf22, CALR3, CAMK2B, CCDC92, CCNA1, CCSER1, CD27, CD96, CFAP206, CFAP47, CGGBP1, CH25H, CHD5, CHRNA10, CISH, CLEC19A, CLNK, CLRN2, COXFA4L2, CPEB4, CPHXL, CPN1, CPXM1, CRAMP1,
CTAGE9, CXorf58, DAW1, DCAF4L1, DNAH6, EHF, ELF5, ENPP3, EPHA3, EQTN, ETS1, FAM229A, FAM24B, FAT2, FBXO15, FCRLB, FGF4, FNDC8, FOXP3, FSTL1, GAR1, GGT5, GJA4, GNGT2, GNLY,
GPATCH3, GPR83, GPS1, GZMM, H2BK1, H2BW2, H3C15, HCLS1, HES3, HGS, HHAT, HHATL, HLA-DMB, HLF, HLX, HYDIN, IDUA, IGF2, IGFL2, IL11, IL11RA, IL1R2, IPMK, IRF7, IRGM,
ITIH6, KBTBD8, LAG3, LAMB3, LCN12, LHFPL7, LHX1, LOC124904542, LOC124905976, LOXL4, LPP, LRRIQ4, LY96, MAGEA4, MAPDA, MAPK15, MB, MBOAT4, MGAM2, MGAT4C, MMP28, MPL, MPZ, MROH5, MSANTD1,
MT1M, MUC6, MUSK, MXRA5, MYF5, NDRG1, NEK2, NIPSNAP3B, NMUR1, NOTCH2NLB, NOXRED1, NPIPA6, NPM2, NTF4, NUDT19, OTUD5, OTUD6A, OTX1, OVOL1, PARVG, PCDH12, PCDHGA2, PDCD1, PDE6C, PGF,
PHF21A, PHOX2A, PHYHIPL, PLA1A, PLAAT2, PLP2, POLR3G, PON1, PPAT, PROB1, PRR15L, PRRT1B, PTGER4, PTPRC, RAB36, RABGGTA, RAMP3, RBM12B, RELN, RHOV, RNF17, ROPN1, RPS19BP1, RPS28, RUFY4,
RUMY4, SDF2L1, SDR9C7, SEMA6D, SERTM2, SGK2, SH3BP4, SH3TC2, SKA3, SLC28A1, SLC36A4, SLC6A18, SLC7A14, SLC7A9, SLX1A, SMIM30, SOST, SPACDR, SPMIP2, SRL, STARD10, SUSD2, SYT5, TAS2R19, THTPA,
TLCD2, TLE6, TMCO1, TMEM121, TMEM121B, TMPPE, TMPRSS3, TNNC1, TNS4, TONSL, TRPC5OS, TRPV2, TSGA10IP, TTBK1, TTC28, TTLL12, TTLL2, UPK3A, VWA3A, WBP2NL, WFDC6, ZEB1, ZNF280B, ZNF445

Silenced gene: SMG8
